CPC019 VCAP 24H-BRD-K61105081-10.0
Homo sapiens, Enrichr library LINCS L1000 Chem Pert

Set type: genes differentially expressed after treatment with a drug or compound
Resource: https://clue.io/

Up-regulated or higher (119):
- CCL18 (C-C motif chemokine ligand 18)
- CIB2 (calcium and integrin binding family member 2)
- TMEM97 (transmembrane protein 97)
- DNAJB4 (DnaJ heat shock protein family (Hsp40) member B4)
- ERG (ETS transcription factor ERG)
- C2 (complement C2)
- CUL4A (cullin 4A)
- ACTB (actin beta)
- BCAP29 (B cell receptor associated protein 29)
- BAIAP2 (BAR/IMD domain containing adaptor protein 2)
- ESYT1 (extended synaptotagmin 1)
- UBE2J1 (ubiquitin conjugating enzyme E2 J1)
- ITCH (itchy E3 ubiquitin protein ligase)
- CREBZF (CREB/ATF bZIP transcription factor)
- GYS1 (glycogen synthase 1)
- ATG12 (autophagy related 12)
- CD8B (CD8 subunit beta)
- CASKIN2 (CASK interacting protein 2)
- RETREG2 (reticulophagy regulator family member 2)
- HESX1 (HESX homeobox 1)
- BBIP1 (BBSome interacting protein 1)
- FOSL1 (FOS like 1, AP-1 transcription factor subunit)
- ISOC1 (isochorismatase domain containing 1)
- ENPP1 (ectonucleotide pyrophosphatase/phosphodiesterase 1)
- SPAG7 (sperm associated antigen 7)
- CDC14B (cell division cycle 14B)
- ATXN2L (ataxin 2 like)
- CALHM2 (calcium homeostasis modulator family member 2)
- DPM2 (dolichyl-phosphate mannosyltransferase subunit 2, regulatory)
- LHFPL6 (LHFPL tetraspan subfamily member 6)
- EVA1B (eva-1 homolog B)
- AKT1 (AKT serine/threonine kinase 1)
- SPAG1 (sperm associated antigen 1)
- APMAP (adipocyte plasma membrane associated protein)
- ESRRA (estrogen related receptor alpha)
- DNAH6 (dynein axonemal heavy chain 6)
- ANKRA2 (ankyrin repeat family A member 2)
- CCNA2 (cyclin A2)
- CREBBP (CREB binding lysine acetyltransferase)
- ZW10 (zw10 kinetochore protein)
- ANGEL2 (angel homolog 2)
- ARTN (artemin)
- KAZN (kazrin, periplakin interacting protein)
- LAMP5 (lysosome associated membrane protein 5)
- SLC35F2 (solute carrier family 35 member F2)
- ETAA1 (ETAA1 activator of ATR kinase)
- CFH (complement factor H)
- FRMD8 (FERM domain containing 8)
- CEP131 (centrosomal protein 131)
- STK10 (serine/threonine kinase 10)
- GPER1 (G protein-coupled estrogen receptor 1)
- NRTN (neurturin)
- ASPN (asporin)
- CHL1 (cell adhesion molecule L1 like)
- CAPRIN1 (cell cycle associated protein 1)
- CACNB1 (calcium voltage-gated channel auxiliary subunit beta 1)
- AURKA (aurora kinase A)
- IQGAP1 (IQ motif containing GTPase activating protein 1)
- ZNF329 (zinc finger protein 329)
- CAPN9 (calpain 9)
- AQP5 (aquaporin 5)
- CACNB2 (calcium voltage-gated channel auxiliary subunit beta 2)
- MEST (mesoderm specific transcript)
- GABRR2 (gamma-aminobutyric acid type A receptor subunit rho2)
- FASN (fatty acid synthase)
- ATP5MJ (ATP synthase membrane subunit j)
- GSTZ1 (glutathione S-transferase zeta 1)
- CCDC144A (coiled-coil domain containing 144A)
- CACNA1I (calcium voltage-gated channel subunit alpha1 I)
- PPP2R5D (protein phosphatase 2 regulatory subunit B'delta)
- CALM1 (calmodulin 1)
- DHRS2 (dehydrogenase/reductase 2)
- GRK3 (G protein-coupled receptor kinase 3)
- C5 (complement C5)
- DACT1 (dishevelled binding antagonist of beta catenin 1)
- CACNG5 (calcium voltage-gated channel auxiliary subunit gamma 5)
- BABAM2 (BRISC and BRCA1 A complex member 2)
- PIN1P1 (peptidylprolyl cis/trans isomerase, NIMA-interacting 1 pseudogene 1)
- COPE (coat protein complex I subunit epsilon)
- BLNK (B cell linker)
- AGPAT4 (1-acylglycerol-3-phosphate O-acyltransferase 4)
- PSMC6 (proteasome 26S subunit, ATPase 6)
- GYPA (glycophorin A (MNS blood group))
- DUT (deoxyuridine triphosphatase)
- PWP1 (PWP1 homolog, endonuclein)
- ADAR (adenosine deaminase RNA specific)
- PPIG (peptidylprolyl isomerase G)
- CRB1 (crumbs cell polarity complex component 1)
- ALG12 (ALG12 alpha-1,6-mannosyltransferase)
- APOE (apolipoprotein E)
- ADCYAP1 (adenylate cyclase activating polypeptide 1)
- ARHGAP33 (Rho GTPase activating protein 33)
- MAPKAPK5 (MAPK activated protein kinase 5)
- CEP85 (centrosomal protein 85)
- GOLGA1 (golgin A1)
- CDKN2D (cyclin dependent kinase inhibitor 2D)
- ASCL1 (achaete-scute family bHLH transcription factor 1)
- GPRASP3 (G protein-coupled receptor associated sorting protein family member 3)
- SYNGR3 (synaptogyrin 3)
- HCN2 (hyperpolarization activated cyclic nucleotide gated potassium and sodium channel 2)
- RBM48 (RNA binding motif protein 48)
- NRSN2 (neurensin 2)
- PPIL2 (peptidylprolyl isomerase like 2)
- COL8A1 (collagen type VIII alpha 1 chain)
- CDH2 (cadherin 2)
- DLGAP2 (DLG associated protein 2)
- NET1 (neuroepithelial cell transforming 1)
- TTC23 (tetratricopeptide repeat domain 23)
- GOLGA2 (golgin A2)
- PLS1 (plastin 1)
- ABHD11 (abhydrolase domain containing 11)
- COQ8A (coenzyme Q8A)
- ADCK2 (aarF domain containing kinase 2)
- APIP (APAF1 interacting protein)
- ACVRL1 (activin A receptor like type 1)
- BLOC1S1 (biogenesis of lysosomal organelles complex 1 subunit 1)
- HHEX (hematopoietically expressed homeobox)
- ASIC2 (acid sensing ion channel subunit 2)
- ASCC3 (activating signal cointegrator 1 complex subunit 3)

Down-regulated or lower (38):
- ADAMTS6 (ADAM metallopeptidase with thrombospondin type 1 motif 6)
- ADGRE3 (adhesion G protein-coupled receptor E3)
- ARL6IP1 (ARL6 interacting reticulophagy regulator 1)
- ASAH1 (N-acylsphingosine amidohydrolase 1)
- ASGR1 (asialoglycoprotein receptor 1)
- ATOX1 (antioxidant 1 copper chaperone)
- BIRC3 (baculoviral IAP repeat containing 3)
- C19orf53 (chromosome 19 open reading frame 53)
- C6orf62 (chromosome 6 open reading frame 62)
- CGA (glycoprotein hormones, alpha polypeptide)
- CTTN (cortactin)
- CYP2A7P1 (cytochrome P450 family 2 subfamily A member 7 pseudogene 1)
- DCTN1 (dynactin subunit 1)
- DPP6 (dipeptidyl peptidase like 6)
- EED (embryonic ectoderm development)
- EFCAB14 (EF-hand calcium binding domain 14)
- EFHD1 (EF-hand domain family member D1)
- EIF4G1 (eukaryotic translation initiation factor 4 gamma 1)
- FER1L4 (fer-1 like family member 4 (pseudogene))
- FGF14 (fibroblast growth factor 14)
- GUCY1A2 (guanylate cyclase 1 soluble subunit alpha 2)
- HLA-DRA (major histocompatibility complex, class II, DR alpha)
- HMBS (hydroxymethylbilane synthase)
- IFFO1 (intermediate filament family orphan 1)
- INAVA (innate immunity activator)
- KAZN (kazrin, periplakin interacting protein)
- LAMA4 (laminin subunit alpha 4)
- LHX1 (LIM homeobox 1)
- MAPRE3 (microtubule associated protein RP/EB family member 3)
- MBNL2 (muscleblind like splicing regulator 2)
- NPAS2 (neuronal PAS domain protein 2)
- PDE4DIP (phosphodiesterase 4D interacting protein)
- PRAMEF11 (PRAME family member 11)
- RFX5 (regulatory factor X5)
- SMNDC1 (survival motor neuron domain containing 1)
- SMYD3 (SET and MYND domain containing 3)
- TRAM2 (translocation associated membrane protein 2)
- TUBB6 (tubulin beta 6 class V)
